# Almonertinib (mesylate)_HT-29

Organism: Homo sapiens
Source: Harmonizome dataset Tahoe Therapeutics Tahoe 100M Perturbation Atlas
Set type: drug perturbation
Association: gene-drug perturbation associations by differential expression of gene following drug perturbation
Measurement: gene expression by RNA-seq

Almonertinib (mesylate) perturbation in HT-29 cell line (Tahoe Therapeutics)

Increased expression (100):
- TXNRD1 (thioredoxin reductase 1)
- RPL23 (ribosomal protein L23)
- RPL13A (ribosomal protein L13a)
- GCLC (glutamate-cysteine ligase catalytic subunit)
- ATXN1 (ataxin 1)
- RPS3 (ribosomal protein S3)
- NAMPT (nicotinamide phosphoribosyltransferase)
- HNRNPA2B1 (heterogeneous nuclear ribonucleoprotein A2/B1)
- PPP1R15A (protein phosphatase 1 regulatory subunit 15A)
- RPS12 (ribosomal protein S12)
- RPL26 (ribosomal protein L26)
- RPS8 (ribosomal protein S8)
- PTK2 (protein tyrosine kinase 2)
- EXT1 (exostosin glycosyltransferase 1)
- TNFRSF10B (TNF receptor superfamily member 10b)
- NFKBIZ (NFKB inhibitor zeta)
- TPT1 (tumor protein, translationally-controlled 1)
- HMGA1 (high mobility group AT-hook 1)
- RPLP2 (ribosomal protein lateral stalk subunit P2)
- ITPKC (inositol-trisphosphate 3-kinase C)
- PAN3 (poly(A) specific ribonuclease subunit PAN3)
- RPS19 (ribosomal protein S19)
- ACTN4 (actinin alpha 4)
- EEF1G (eukaryotic translation elongation factor 1 gamma)
- RPL18 (ribosomal protein L18)
- ST14 (ST14 transmembrane serine protease matriptase)
- EMP1 (epithelial membrane protein 1)
- EXPH5 (exophilin 5)
- EZR (ezrin)
- RPL5 (ribosomal protein L5)
- LAMB3 (laminin subunit beta 3)
- SPTBN1 (spectrin beta, non-erythrocytic 1)
- RPS13 (ribosomal protein S13)
- RPL37A (ribosomal protein L37a)
- NECTIN2 (nectin cell adhesion molecule 2)
- PELI1 (pellino E3 ubiquitin protein ligase 1)
- RPS21 (ribosomal protein S21)
- TAF1D (TATA-box binding protein associated factor, RNA polymerase I subunit D)
- DSCAM (DS cell adhesion molecule)
- ATAD2 (ATPase family AAA domain containing 2)
- EEF1A1 (eukaryotic translation elongation factor 1 alpha 1)
- ANXA11 (annexin A11)
- GRB10 (growth factor receptor bound protein 10)
- SBF2 (SET binding factor 2)
- VASP (vasodilator stimulated phosphoprotein)
- NEDD9 (neural precursor cell expressed, developmentally down-regulated 9)
- RPL9 (ribosomal protein L9)
- PTPRF (protein tyrosine phosphatase receptor type F)
- RPL6 (ribosomal protein L6)
- RPS27A (ribosomal protein S27a)
- MBNL2 (muscleblind like splicing regulator 2)
- TNIP1 (TNFAIP3 interacting protein 1)
- PATJ (PATJ crumbs cell polarity complex component)
- RPS2 (ribosomal protein S2)
- CNOT12 (CCR4-NOT transcription complex subunit 12)
- SMURF1 (SMAD specific E3 ubiquitin protein ligase 1)
- RPL37 (ribosomal protein L37)
- ARHGAP26 (Rho GTPase activating protein 26)
- ARHGEF12 (Rho guanine nucleotide exchange factor 12)
- RPS29 (ribosomal protein S29)
- RPL35A (ribosomal protein L35a)
- TPM3 (tropomyosin 3)
- RBM39 (RNA binding motif protein 39)
- ANXA1 (annexin A1)
- NFIA (nuclear factor I A)
- PRKCE (protein kinase C epsilon)
- KRT17 (keratin 17)
- ZNF292 (zinc finger protein 292)
- HNRNPA1 (heterogeneous nuclear ribonucleoprotein A1)
- NCKAP1 (NCK associated protein 1)
- SAMD12 (sterile alpha motif domain containing 12)
- LSR (lipolysis stimulated lipoprotein receptor)
- LMNA (lamin A/C)
- GANAB (glucosidase II alpha subunit)
- PLEC (plectin)
- RND3 (Rho family GTPase 3)
- NCOR2 (nuclear receptor corepressor 2)
- ANKRD10 (ankyrin repeat domain 10)
- AFDN (afadin, adherens junction formation factor)
- RPL21 (ribosomal protein L21)
- RPL36 (ribosomal protein L36)
- CAMTA1 (calmodulin binding transcription activator 1)
- RBM33 (RNA binding motif protein 33)
- CMIP (c-Maf inducing protein)
- RPRD1B (regulation of nuclear pre-mRNA domain containing 1B)
- EIF2S2 (eukaryotic translation initiation factor 2 subunit beta)
- RAPGEF5 (Rap guanine nucleotide exchange factor 5)
- AHCYL1 (adenosylhomocysteinase like 1)
- S100P (S100 calcium binding protein P)
- POLR2A (RNA polymerase II subunit A)
- P4HB (prolyl 4-hydroxylase subunit beta)
- UGT1A6 (UDP glucuronosyltransferase family 1 member A6)
- HNRNPU (heterogeneous nuclear ribonucleoprotein U)
- ELF3 (E74 like ETS transcription factor 3)
- KLF6 (KLF transcription factor 6)
- PPP1R15B (protein phosphatase 1 regulatory subunit 15B)
- HDGF (heparin binding growth factor)
- ARHGAP23 (Rho GTPase activating protein 23)
- RPL12 (ribosomal protein L12)
- PEAK1 (pseudopodium enriched atypical kinase 1)

Decreased expression (100):
- HSP90B1 (heat shock protein 90 beta family member 1)
- SCD (stearoyl-CoA desaturase)
- FTH1 (ferritin heavy chain 1)
- AHNAK (AHNAK nucleoprotein)
- PDIA3 (protein disulfide isomerase family A member 3)
- FTL (ferritin light chain)
- ERRFI1 (ERBB receptor feedback inhibitor 1)
- MYH14 (myosin heavy chain 14)
- LYZ (lysozyme)
- ATP1B1 (ATPase Na+/K+ transporting subunit beta 1)
- TNFRSF21 (TNF receptor superfamily member 21)
- HSPA5 (heat shock protein family A (Hsp70) member 5)
- GCNT3 (glucosaminyl (N-acetyl) transferase 3, mucin type)
- PLOD2 (procollagen-lysine,2-oxoglutarate 5-dioxygenase 2)
- KRT18 (keratin 18)
- LAMA4 (laminin subunit alpha 4)
- VCL (vinculin)
- KRT20 (keratin 20)
- TJP1 (tight junction protein 1)
- ITGB1 (integrin subunit beta 1)
- LMO7 (LIM domain 7)
- PKM (pyruvate kinase M1/2)
- HSP90AA1 (heat shock protein 90 alpha family class A member 1)
- ZSWIM6 (zinc finger SWIM-type containing 6)
- LOC102724023 (glutamine amidotransferase class 1 domain containing 3B)
- PGK1 (phosphoglycerate kinase 1)
- RPS6 (ribosomal protein S6)
- DNAJC3 (DnaJ heat shock protein family (Hsp40) member C3)
- RTN3 (reticulon 3)
- DIAPH2 (diaphanous related formin 2)
- PITPNC1 (phosphatidylinositol transfer protein cytoplasmic 1)
- PDE4D (phosphodiesterase 4D)
- AGR2 (anterior gradient 2, protein disulphide isomerase family member)
- ABTB2 (ankyrin repeat and BTB domain containing 2)
- MMP7 (matrix metallopeptidase 7)
- SNTB1 (syntrophin beta 1)
- HDLBP (high density lipoprotein binding protein)
- SERPINA1 (serpin family A member 1)
- SERINC5 (serine incorporator 5)
- COPB1 (coat protein complex I subunit beta 1)
- TRIB1 (tribbles pseudokinase 1)
- VEGFA (vascular endothelial growth factor A)
- TMEM123 (transmembrane protein 123)
- MYO1E (myosin IE)
- KRT19 (keratin 19)
- IRF2BP2 (interferon regulatory factor 2 binding protein 2)
- NTN4 (netrin 4)
- CANX (calnexin)
- JUN (Jun proto-oncogene, AP-1 transcription factor subunit)
- HSPD1 (heat shock protein family D (Hsp60) member 1)
- SMAD3 (SMAD family member 3)
- CYP3A5 (cytochrome P450 family 3 subfamily A member 5)
- FNDC3B (fibronectin type III domain containing 3B)
- PDIA6 (protein disulfide isomerase family A member 6)
- BTG1 (BTG anti-proliferation factor 1)
- ATP2A2 (ATPase sarcoplasmic/endoplasmic reticulum Ca2+ transporting 2)
- MAGT1 (magnesium transporter 1)
- SLC12A2 (solute carrier family 12 member 2)
- POF1B (POF1B actin binding protein)
- PTPRK (protein tyrosine phosphatase receptor type K)
- WASF2 (WASP family member 2)
- RPLP0 (ribosomal protein lateral stalk subunit P0)
- P4HA1 (prolyl 4-hydroxylase subunit alpha 1)
- INSIG1 (insulin induced gene 1)
- PDLIM5 (PDZ and LIM domain 5)
- TSC22D1 (TSC22 domain family member 1)
- INTS6 (integrator complex subunit 6)
- HKDC1 (hexokinase domain containing 1)
- FOS (Fos proto-oncogene, AP-1 transcription factor subunit)
- FAT1 (FAT atypical cadherin 1)
- DSPP (dentin sialophosphoprotein)
- DCBLD2 (discoidin, CUB and LCCL domain containing 2)
- YWHAZ (tyrosine 3-monooxygenase/tryptophan 5-monooxygenase activation protein zeta)
- SKIL (SKI like proto-oncogene)
- DGKH (diacylglycerol kinase eta)
- NFAT5 (nuclear factor of activated T cells 5)
- SLC38A2 (solute carrier family 38 member 2)
- ERN1 (endoplasmic reticulum to nucleus signaling 1)
- S100A10 (S100 calcium binding protein A10)
- PERP (p53 apoptosis effector related to PMP22)
- PLK2 (polo like kinase 2)
- ACSL3 (acyl-CoA synthetase long chain family member 3)
- EIF4G2 (eukaryotic translation initiation factor 4 gamma 2)
- EGR1 (early growth response 1)
- LOC112694756 (uncharaterized LOC112694756)
- PDIA4 (protein disulfide isomerase family A member 4)
- TPM4 (tropomyosin 4)
- UBXN4 (UBX domain protein 4)
- GFPT1 (glutamine--fructose-6-phosphate transaminase 1)
- ARHGAP29 (Rho GTPase activating protein 29)
- ITPRID2 (ITPR interacting domain containing 2)
- RAD21 (RAD21 cohesin complex component)
- SYNE2 (spectrin repeat containing nuclear envelope protein 2)
- LARP1B (La ribonucleoprotein 1B)
- P4HA2 (prolyl 4-hydroxylase subunit alpha 2)
- PPDPF (pancreatic progenitor cell differentiation and proliferation factor)
- TAX1BP1 (Tax1 binding protein 1)
- FBXO11 (F-box protein 11)
- PJA2 (praja ring finger ubiquitin ligase 2)
- TOP2A (DNA topoisomerase II alpha)
